Organism: Homo sapiens
Source: Harmonizome dataset LINCS L1000 CMAP Chemical Perturbation Consensus Signatures
Set type: small molecule perturbation
Association: gene-small molecule associations by differential expression of gene following small molecule perturbation
Measurement: gene expression by L1000 assay

Increased expression (12):
- RPL39L (ribosomal protein L39 like)
- RPGRIP1L (RPGRIP1 like)
- TMEM243 (transmembrane protein 243)
- DNAI7 (dynein axonemal intermediate chain 7)
- NPHP4 (nephrocystin 4)
- HS2ST1 (heparan sulfate 2-O-sulfotransferase 1)
- ZBBX (zinc finger B-box domain containing)
- CYCS (cytochrome c, somatic)
- CHD4 (chromodomain helicase DNA binding protein 4)
- KANSL1L (KAT8 regulatory NSL complex subunit 1 like)
- LRP6 (LDL receptor related protein 6)
- HOOK1 (hook microtubule tethering protein 1)

Decreased expression (15):
VPS28, BTNL8, GGTLC2, GPA33, MYO1A, MEP1A, SLC14A2, CHST5, CLC, KRT75, FOXH1, ARR3, MAP3K19, CDX2, ADH5

Gene set: BRD-K44752001
